SDR39U1
Homo sapiens, CM4AI KOLF21J CRISPRi Gene Perturbation Atlas, Harmonizome

Up-regulated genes (257):
ADA, ADAT3, ADIRF, AGL, ALPK2, ALX4, ANXA1, AP2M1, APOA2, APOL3, ARSI, ART1, ASB15, ASCC1, ATP2B3, ATP6V1G2, ATXN7L2, B3GNT6, BNIP3L, C10orf67, C11orf91, C13orf46, C15orf62, C19orf73, CA12,
CA5A, CALD1, CARNS1, CCDC163, CCDC17, CCL25, CCND2, CD27, CD6, CDH10, CDH22, CEACAM5, CELA2A, CFAP61, CGREF1, CHCT1, CHST9, CLCNKA, CLDN19, CLEC1A, CLEC4D, CLEC4G, CLN6, CLPSL1, COL17A1,
COL19A1, CPLX1, CTTN, CXCR2, CYP26C1, CYP2A13, CYP2F1, CYP3A43, DCAF12L1, DLL4, EDRF1, EIF3B, ELFN2, ELOA2, ESAM, FADS6, FAM153A, FAM81B, FGF21, FGF7, FIMP1, FOCAD, FOSB, FPR1, FSIP2,
GABRA4, GALT, GDPGP1, GLI2, GLIPR1L2, GLYAT, GPR12, GPR142, GRIP2, GUCY2D, H2AP, H3-7, HAPLN1, HELZ2, HGD, HMBOX1, IDI2, IER5, IER5L, IGF2, IGFN1, IGSF23, IL19, IL5, IRGM,
ISL1, ITGA10, ITGA8, ITK, KBTBD11, KCNG2, KLHL6, KNG1, LAMP2, LCP1, LEP, LHX1, LMNTD1, LOC124905976, LOX, LOXL4, LRATD1, LRCH4, LRRC9, LRRTM4, LY6G6D, MAG, MAGED4, MAP3K19, MARS2,
MFAP4, MIP, MIS12, MMD2, MPL, MPV17L, MR1, MRLN, MRPL44, MS4A12, MSMP, MTHFD2, MTR, MTTP, MYF5, MYOM2, NAAA, NCAPH, NDP, NECTIN4, NEU4, NOS2, NOTCH2NLR, NPIPA7, NPR1,
NT5C1B, OR4D9, OR52E5, OR52H1, OR6B1, OSGIN1, P2RX1, PCDHGB2, PGLYRP2, PLA2G15, PLA2G4E, PLG, PLPP5, PRDM6, PROB1, PROK2, PRRX1, PRSS21, PRSS36, PRSS54, PRSS55, PSKH2, PTP4A2, REELD1, REN,
RERG, REXO5, RFX5, RGL4, RGPD3, RGPD8, RHOJ, RPL17, RPS3, RPS8, RS1, RSPH6A, RTN4RL1, SAMD11, SARDH, SCNN1B, SCYL3, SEZ6L, SFTA2, SHC4, SLC16A2, SLC22A11, SLC22A13, SLC22A14, SLC2A9,
SLC4A1, SLC5A8, SLCO1B1, SLFN12L, SMIM22, SOX12, SPAST, SPCS2, SPEF2, SRR, SRSF5, STEAP4, STMN4, STON1, STX8, SVEP1, SYCP2L, SYNGR4, TASOR2, TCAF2, TEKT3, TEKT5, TESK2, TEX36, THSD1,
TIGD3, TLN1, TMEM184A, TMEM238L, TMEM253, TMEM272, TMEM31, TMEM40, TMEM45B, TMIE, TMIGD2, TMPRSS6, TMSB15A, TNNI1, TOMM20L, TOMT, TRAM2, TRIR, TRPA1, TTLL11, TUG1, UCN, UPP2, VWA5A, WNT16,
YIPF2, ZAN, ZBED6, ZCCHC12, ZFP3, ZNF134, ZNF764
